Organism: Homo sapiens
Source: Harmonizome dataset CMAP Signatures of Differentially Expressed Genes for Small Molecules
Set type: small molecule perturbation
Association: gene-small molecule associations by differential expression of gene following small molecule perturbation
Measurement: gene expression by microarray

Increased expression (100):
- ACP3 (acid phosphatase 3)
- DICER1 (dicer 1, ribonuclease III)
- SLC39A9 (solute carrier family 39 member 9)
- IRF2BP1 (interferon regulatory factor 2 binding protein 1)
- CGREF1 (cell growth regulator with EF-hand domain 1)
- KCNS1 (potassium voltage-gated channel modifier subfamily S member 1)
- A2M (alpha-2-macroglobulin)
- CDC42BPA (CDC42 binding protein kinase alpha)
- LILRB3 (leukocyte immunoglobulin like receptor B3)
- VPS13A (vacuolar protein sorting 13 homolog A)
- KIAA0513 (KIAA0513)
- ATAT1 (alpha tubulin acetyltransferase 1)
- ATP13A2 (ATPase cation transporting 13A2)
- ALDH1L1 (aldehyde dehydrogenase 1 family member L1)
- THBS1 (thrombospondin 1)
- CDKL3 (cyclin dependent kinase like 3)
- AQP4 (aquaporin 4)
- CRABP2 (cellular retinoic acid binding protein 2)
- ALDH1B1 (aldehyde dehydrogenase 1 family member B1)
- AKT3 (AKT serine/threonine kinase 3)
- CCN3 (cellular communication network factor 3)
- PODNL1 (podocan like 1)
- FAM149A (family with sequence similarity 149 member A)
- PRDM10 (PR/SET domain 10)
- KLF3 (KLF transcription factor 3)
- COL10A1 (collagen type X alpha 1 chain)
- TSPAN9 (tetraspanin 9)
- ADCY2 (adenylate cyclase 2)
- BAIAP2 (BAR/IMD domain containing adaptor protein 2)
- PRF1 (perforin 1)
- GPM6A (glycoprotein M6A)
- CNPY4 (canopy FGF signaling regulator 4)
- COX6A2 (cytochrome c oxidase subunit 6A2)
- TRAF1 (TNF receptor associated factor 1)
- PDE4D (phosphodiesterase 4D)
- DIO2 (iodothyronine deiodinase 2)
- ZNF778 (zinc finger protein 778)
- ADCY9 (adenylate cyclase 9)
- SORBS3 (sorbin and SH3 domain containing 3)
- BIN1 (bridging integrator 1)
- GFOD2 (Gfo/Idh/MocA-like oxidoreductase domain containing 2)
- PFKFB2 (6-phosphofructo-2-kinase/fructose-2,6-biphosphatase 2)
- MRPS12 (mitochondrial ribosomal protein S12)
- HFE (homeostatic iron regulator)
- RHOBTB3 (Rho related BTB domain containing 3)
- GPR22 (G protein-coupled receptor 22)
- UBE2I (ubiquitin conjugating enzyme E2 I)
- SRRM2 (serine/arginine repetitive matrix 2)
- THNSL2 (threonine synthase like 2)
- HOXA4 (homeobox A4)
- PRB1 (proline rich protein BstNI subfamily 1)
- ABCA1 (ATP binding cassette subfamily A member 1)
- ZNF549 (zinc finger protein 549)
- ADGRE3 (adhesion G protein-coupled receptor E3)
- IL10 (interleukin 10)
- LMOD1 (leiomodin 1)
- ULK4 (unc-51 like kinase 4)
- DAG1 (dystroglycan 1)
- NUP88 (nucleoporin 88)
- CTNND2 (catenin delta 2)
- MAPT (microtubule associated protein tau)
- GRAP (GRB2 related adaptor protein)
- LIG3 (DNA ligase 3)
- TAPBP (TAP binding protein)
- C1QL1 (complement C1q like 1)
- TNN (tenascin N)
- ST3GAL4 (ST3 beta-galactoside alpha-2,3-sialyltransferase 4)
- TBX2 (T-box transcription factor 2)
- CDK5R1 (cyclin dependent kinase 5 regulatory subunit 1)
- LINC03124 (long independently transcribed non-coding RNA 3124)
- GH1 (growth hormone 1)
- RASAL1 (RAS protein activator like 1)
- B4GALT1 (beta-1,4-galactosyltransferase 1)
- MLF1 (myeloid leukemia factor 1)
- ABLIM1 (actin binding LIM protein 1)
- PCSK6 (proprotein convertase subtilisin/kexin type 6)
- CFAP45 (cilia and flagella associated protein 45)
- FBXO22 (F-box protein 22)
- PLAAT4 (phospholipase A and acyltransferase 4)
- NUP50 (nucleoporin 50)
- CASP10 (caspase 10)
- RASGRP2 (RAS guanyl releasing protein 2)
- FCAR (Fc alpha receptor)
- ITGA2B (integrin subunit alpha 2b)
- PLCB1 (phospholipase C beta 1)
- BEGAIN (brain enriched guanylate kinase associated)
- RRBP1 (ribosome binding protein 1)
- KCNJ15 (potassium inwardly rectifying channel subfamily J member 15)
- ZNF132 (zinc finger protein 132)
- PLA2G2A (phospholipase A2 group IIA)
- CALCR (calcitonin receptor)
- CACNA1I (calcium voltage-gated channel subunit alpha1 I)
- POU3F2 (POU class 3 homeobox 2)
- PLEKHF1 (pleckstrin homology and FYVE domain containing 1)
- RTEL1 (regulator of telomere elongation helicase 1)
- F2R (coagulation factor II thrombin receptor)
- CLEC4E (C-type lectin domain family 4 member E)
- HR (HR lysine demethylase and nuclear receptor corepressor)
- ACAN (aggrecan)
- AKAP13 (A-kinase anchoring protein 13)

Decreased expression (99):
- ACBD4 (acyl-CoA binding domain containing 4)
- ACOX2 (acyl-CoA oxidase 2)
- ADAP2 (ArfGAP with dual PH domains 2)
- AKTIP (AKT interacting protein)
- ALPK1 (alpha kinase 1)
- AMDHD2 (amidohydrolase domain containing 2)
- AOPEP (aminopeptidase O (putative))
- AP1G2 (adaptor related protein complex 1 subunit gamma 2)
- AQP9 (aquaporin 9)
- ART1 (ADP-ribosyltransferase 1)
- BCORL1 (BCL6 corepressor like 1)
- CBR3 (carbonyl reductase 3)
- CCDC85C (coiled-coil domain containing 85C)
- CD101 (CD101 molecule)
- CDKN1A (cyclin dependent kinase inhibitor 1A)
- CHST7 (carbohydrate sulfotransferase 7)
- CLIP2 (CAP-Gly domain containing linker protein 2)
- CMKLR2 (chemerin chemokine-like receptor 2)
- CNTLN (centlein)
- CTC1 (CST telomere replication complex component 1)
- DDX43 (DEAD-box helicase 43)
- DNAJA4 (DnaJ heat shock protein family (Hsp40) member A4)
- DNAJB2 (DnaJ heat shock protein family (Hsp40) member B2)
- DNMBP (dynamin binding protein)
- DUSP8 (dual specificity phosphatase 8)
- DVL1 (dishevelled segment polarity protein 1)
- DZANK1 (double zinc ribbon and ankyrin repeat domains 1)
- EEF1A2 (eukaryotic translation elongation factor 1 alpha 2)
- ERMAP (erythroblast membrane associated protein (Scianna blood group))
- FAAP100 (FA core complex associated protein 100)
- FKBP5 (FKBP prolyl isomerase 5)
- FLT4 (fms related receptor tyrosine kinase 4)
- FOXN2 (forkhead box N2)
- FOXO4 (forkhead box O4)
- GPR132 (G protein-coupled receptor 132)
- GPR19 (G protein-coupled receptor 19)
- GRPR (gastrin releasing peptide receptor)
- GSDMD (gasdermin D)
- H2BC10 (H2B clustered histone 10)
- HLA-DMA (major histocompatibility complex, class II, DM alpha)
- HMGCR (3-hydroxy-3-methylglutaryl-CoA reductase)
- HMGCS1 (3-hydroxy-3-methylglutaryl-CoA synthase 1)
- HRH2 (histamine receptor H2)
- HSD17B7 (hydroxysteroid 17-beta dehydrogenase 7)
- HYAL2 (hyaluronidase 2)
- IDI1 (isopentenyl-diphosphate delta isomerase 1)
- IQCC (IQ motif containing C)
- LATS1 (large tumor suppressor kinase 1)
- LRCH1 (leucine rich repeats and calponin homology domain containing 1)
- LSS (lanosterol synthase)
- LYPLA2P1 (LYPLA2 pseudogene 1)
- MADCAM1 (mucosal vascular addressin cell adhesion molecule 1)
- MBOAT2 (membrane bound glycerophospholipid O-acyltransferase 2)
- MCPH1 (microcephalin 1)
- MEFV (MEFV innate immunity regulator, pyrin)
- MICOS10P1 (MICOS10 pseudogene 1)
- MSMO1 (methylsterol monooxygenase 1)
- NACA2 (nascent polypeptide associated complex subunit alpha 2)
- NSMF (NMDA receptor synaptonuclear signaling and neuronal migration factor)
- NXN (nucleoredoxin)
- OPA3 (outer mitochondrial membrane lipid metabolism regulator OPA3)
- OR1D2 (olfactory receptor family 1 subfamily D member 2)
- P2RY1 (purinergic receptor P2Y1)
- P2RY6 (pyrimidinergic receptor P2Y6)
- PARP16 (poly(ADP-ribose) polymerase family member 16)
- PEX26 (peroxisomal biogenesis factor 26)
- PIM1 (Pim-1 proto-oncogene, serine/threonine kinase)
- PPP2R3B (protein phosphatase 2 regulatory subunit B''beta)
- PROCR (protein C receptor)
- PYGB (glycogen phosphorylase B)
- RBM47 (RNA binding motif protein 47)
- RND1 (Rho family GTPase 1)
- RNF167 (ring finger protein 167)
- RPL10L (ribosomal protein L10 like)
- SCG5 (secretogranin V)
- SCUBE3 (signal peptide, CUB domain and EGF like domain containing 3)
- SLC66A1 (solute carrier family 66 member 1)
- SNAI1 (snail family transcriptional repressor 1)
- SPACA9 (sperm acrosome associated 9)
- SQLE (squalene epoxidase)
- ST8SIA4 (ST8 alpha-N-acetyl-neuraminide alpha-2,8-sialyltransferase 4)
- TCTN2 (tectonic family member 2)
- TEDC2 (tubulin epsilon and delta complex 2)
- TFEC (transcription factor EC)
- TIMP2 (TIMP metallopeptidase inhibitor 2)
- TMEM140 (transmembrane protein 140)
- TMEM209 (transmembrane protein 209)
- TMEM53 (transmembrane protein 53)
- TSPYL2 (TSPY like 2)
- UAP1L1 (UDP-N-acetylglucosamine pyrophosphorylase 1 like 1)
- UNC13B (unc-13 homolog B)
- VWA1 (von Willebrand factor A domain containing 1)
- WDR62 (WD repeat domain 62)
- ZBTB16 (zinc finger and BTB domain containing 16)
- ZFHX4 (zinc finger homeobox 4)
- ZNF250 (zinc finger protein 250)
- ZNF276 (zinc finger protein 276)
- ZNF442 (zinc finger protein 442)
- ZNF747 (zinc finger protein 747)

Gene set: pregnenolone-2497
